Organism: Homo sapiens
Source: Enrichr library LINCS L1000 Chem Pert
Set type: genes differentially expressed after treatment with a drug or compound
Resource: https://clue.io/

Up-regulated or higher (149):
ABHD4, ADAMTS5, AGT, AHCYL1, AIF1, AKR1C1, AKR1C2, ALDOB, AMOTL2, ANXA1, ANXA4, ARG1, ARHGEF2, ARL4C, ASAH1, ATF4, ATXN1, BAG2, BHLHE40, BLVRB, BNIP3L, BPI, C1QA, C1QB, CAV1,
CCPG1, CD163, CD24, CD36, CD93, CDKN1A, CEACAM8, CEBPB, CEMIP, CEMIP2, CFB, CHN2, CLIC5, CRISP3, CX3CR1, DAB2, DDIT3, DDIT4, DEFA4, DEFB1, DNAJB9, DNAJC6, DOK5, DUSP22, EGF,
ENO2, ENPP4, EPAS1, EXPH5, FCER1G, FOLR1, FTH1, GABARAPL1, GADD45A, GFPT1, GNPDA1, GPNMB, HBB, HBD, HERPUD1, HGD, HMGCS1, HMOX1, HP, HSPB8, ID2, ID4, IGFBP3, INSIG1, INSIG2,
IRS2, ITGAM, KRT23, KRT6A, LAMP2, LARP6, LCN2, LY96, MAN2A1, MAP1LC3B, ME1, MFAP3L, MFAP5, MOSPD1, MSMO1, MSN, NCF2, NFIL3, NIBAN1, NR3C1, NUCB2, NUPR1, OLFML3, P4HA2, PDGFA,
PDGFC, PDZK1IP1, PECR, PIEZO2, PLCB1, PLEKHB1, PLK2, PRG2, PRNP, PTGIS, PTN, PXDN, QPRT, RAB31, RNASE1, RPS6KA2, RRAGC, RRAGD, RUNX3, S100A12, S100A8, S100A9, S100P, SARS1, SCARB2,
SCD, SERPINE2, SH3BGRL, SH3YL1, SKAP2, SLC7A11, SLC7A8, SORL1, SOS2, SQSTM1, STAB1, TMEM45A, TPP1, TPST2, TRIB3, VEGFA, VGLL4, WASHC4, WIPI1, WT1, XPOT, YIPF6, YPEL5, ZFP36L1

Down-regulated or lower (134):
MYCBP, LMNB1, GINS1, RNASEH2A, PLK1, GINS2, PRPF4, PBK, SMC2, UBR7, PNP, RAD51AP1, RPA2, ZWINT, DLGAP5, CKS2, CENPU, DCK, TACC3, MELK, UBE2S, TDP1, OLFM1, ASF1B, RAD51,
H2AX, CHEK2, GSTM3, RFC3, BLM, ESPL1, EIF4A3, SRSF7, CCNB2, STMN2, DTL, FASN, LTB, DDX39A, POLE3, CCND1, H2BC8, NUDT11, MCM10, CDK2, RRM1, LSM4, MCM4, KIF15, PKIA,
HELLS, STMN1, IARS2, TFPI2, NCAPD3, TUBG1, TUBB3, IGFBP7, TMPO, PRC1, TIMELESS, NUP85, RPL39L, GAL, FUS, PAICS, MSH2, MCM7, RFC5, CCL19, SRSF6, CCNA2, MARCKSL1, MCM3, ZWILCH,
NUP98, TK1, FABP5, CXCL8, PTTG1, NT5DC2, UNG, MCM6, DLK1, CCDC86, LIG1, SHCBP1, KIF20A, CDC25A, MGP, POLE2, SRSF3, CDK1, CDCA4, NUP205, H2AZ2, PCNA, FEN1, HSPB1, ILF3,
PCLAF, GINS3, CEP55, NME1, MAD2L1, RANBP1, RRM2, H4C3, TRIP13, G3BP1, UBE2C, JPT1, FANCI, CDC6, MCM2, CDC45, SLC5A6, SNAP25, SMARCA4, BIRC5, ETV1, CSE1L, CENPF, OASL, TUBB4B,
NEK2, TPX2, ATAD2, HOXC6, MYBL2, TUBB, MCM5, DHFR, MSH6

Set: LJP006 LNCAP 24H-HG-6-64-01-10
